Organism: Homo sapiens
Source: Harmonizome dataset CMAP Signatures of Differentially Expressed Genes for Small Molecules
Set type: small molecule perturbation
Association: gene-small molecule associations by differential expression of gene following small molecule perturbation
Measurement: gene expression by microarray

Increased expression (97):
GNAS, SEMA6D, RIMS3, SCNN1A, PTGS1, SRSF7, PURG, SLC25A30, RUNX1, ARHGEF1, PYY, BIN1, C4BPA, CDK14, CACNB1, ST8SIA3, SLCO1A2, LOXL2, CHRNA6, HLA-DMB, ASB1, SOX9, KLHL35, RAB3B, GUCY1A2,
GSTP1, OR2F1, PLD1, MBNL3, HPS4, PRKG2, ZNF862, PAPPA2, BUD31, GSK3A, PKDREJ, ZCCHC24, CHAT, SERHL2, TMEM158, LY9, PPFIBP2, KLHL21, LPCAT4, MS4A1, CD47, MT1F, CCDC134, EPB41, CTNS,
CEL, IL16, PTHLH, ITM2C, DIO2, SLC17A7, UCHL1, SULT1B1, NPPA, RPS3A, RYR2, CST5, AJAP1, B4GALT1, TPMT, PTGDS, NR1H4, MAPK7, MUC3B, ENO3, CACNG1, GRM1, CD58, NPAS2, PPP3R1,
DAPK2, GPR37, VAMP2, IL11, MDM2, ARHGEF28, UBA7, RPGRIP1L, C5AR1, SLC12A8, CLTC, PDLIM3, MYL4, BCL2L10, SCLY, NFKBIB, ARNT, MST1, ZBTB17, MAPKBP1, IL23A, TMPRSS4

Decreased expression (100):
SLC67A1-AS USP5 ZNF721 ARRB1 CGA PLEKHB1 RALGPS2 GPR27 HP1BP3 ZKSCAN3 CAMK1 ANP32A-IT1 ZNF205 CCDC85C ALPK1 ZNF652 DGAT1 PLA2G4C RTL10 PLEKHO2 NALF2 KLF7 IRF7 NRSN2 GINS4
MTCP1 EGFL7 CPAP ARPIN ATAD5 ARHGAP45 NRGN PIGN BTF3P11 PHC1 CPSF7 HDAC7 THNSL2 NOL10 CHKB WFDC2 NCALD DUSP8 PLCXD1 WDR19 VWA1 CTDP1 GSTT4 NCAM2 TLR5
HMOX1 GAMT GNG7 GPATCH3 PXN LYPLA2P1 CXADR STK11 SDC3 TRPV6 MRPL46 NME6 MAP1S DIXDC1 ATP8B1 TIMM50 XPNPEP3 KDM8 RHOBTB2 GSTCD SMIM14 ACAD10 KLHL25 MINDY1 ERN1
ZSCAN31 ZNF136 CAMK1D MAGI1 IFT54 GIT1 MED15 TRIM45 ZNF37BP PLCB3 PRR4 GUSBP3 FER LRRC8E NXPH4 SUZ12P1 PPP4R3B CORT PGBD5 TEP1 EFNA3 ANKZF1 TRAF6 TMSB15A IL15RA

Gene list: labetalol-6809
